Gene list: CPC017 MCF7 6H-yc-1-10.0
Species: Homo sapiens
Database: Enrichr library LINCS L1000 Chem Pert
Set type: genes differentially expressed after treatment with a drug or compound
Resource: https://clue.io/

Up-regulated or higher (44):
- ABCA5 (ATP binding cassette subfamily A member 5)
- ABCA6 (ATP binding cassette subfamily A member 6)
- ADAP2 (ArfGAP with dual PH domains 2)
- ADH5 (alcohol dehydrogenase 5 (class III), chi polypeptide)
- AHR (aryl hydrocarbon receptor)
- AKAP9 (A-kinase anchoring protein 9)
- ALG12 (ALG12 alpha-1,6-mannosyltransferase)
- APBA1 (amyloid beta precursor protein binding family A member 1)
- APOE (apolipoprotein E)
- ART3 (ADP-ribosyltransferase 3 (inactive))
- ATP2B1 (ATPase plasma membrane Ca2+ transporting 1)
- BNIP3L (BCL2 interacting protein 3 like)
- C2CD5 (C2 calcium dependent domain containing 5)
- CDC40 (cell division cycle 40)
- CDC45 (cell division cycle 45)
- CNPPD1 (cyclin Pas1/PHO80 domain containing 1)
- CYP1A2 (cytochrome P450 family 1 subfamily A member 2)
- CYP2A7 (cytochrome P450 family 2 subfamily A member 7)
- DLK2 (delta like non-canonical Notch ligand 2)
- DNM1L (dynamin 1L)
- DYNC1LI1 (dynein cytoplasmic 1 light intermediate chain 1)
- EIF3B (eukaryotic translation initiation factor 3 subunit B)
- FAM149B1 (family with sequence similarity 149 member B1)
- FXYD5 (FXYD domain containing ion transport regulator 5)
- GAB2 (GRB2 associated binding protein 2)
- HCG26 (HLA complex group 26)
- HEBP1 (heme binding protein 1)
- HLF (HLF transcription factor, PAR bZIP family member)
- HLTF (helicase like transcription factor)
- IL22RA1 (interleukin 22 receptor subunit alpha 1)
- JMJD7 (jumonji domain containing 7)
- KCNK7 (potassium two pore domain channel subfamily K member 7)
- NCK2 (NCK adaptor protein 2)
- NIBAN1 (niban apoptosis regulator 1)
- NOP14-AS1 (NOP14 antisense RNA 1)
- PDE4DIP (phosphodiesterase 4D interacting protein)
- PRPF18 (pre-mRNA processing factor 18)
- RFX5 (regulatory factor X5)
- SH3BP5 (SH3 domain binding protein 5)
- TDRD3 (tudor domain containing 3)
- TRIM13 (tripartite motif containing 13)
- UBE2C (ubiquitin conjugating enzyme E2 C)
- UBQLN2 (ubiquilin 2)
- ZNF287 (zinc finger protein 287)

Down-regulated or lower (50):
TEAD3, CTTN, RBKS, CDC23, KRT4, KLHL9, LRPAP1, ITGB5, ATP2A3, KCNF1, AGK, SGF29, ATP2C1, CLPTM1, CUL9, CAMK2B, ANK1, EEF1A2, KLK8, ARFIP2, POP4, NOTCH1, SKA1, ABCC6, KLF9,
TMCO1, INPP5B, DBP, ABCC8, KCNQ2, TFDP1, DEFB1, FFAR2, HES1, ANKRD36BP2, VAT1, ASB8, SKIC2, TJAP1, IKBKE, LDLRAP1, FCER2, ANKRD10, FUT9, AURKB, ATP5MG, CLINT1, DOCK6, ADK, ABCB8
